APTO-253_MIA PaCa-2
Homo sapiens, Harmonizome dataset Tahoe Therapeutics Tahoe 100M Perturbation Atlas

APTO-253 perturbation in MIA PaCa-2 cell line (Tahoe Therapeutics)

Set type: drug perturbation
Association: gene-drug perturbation associations by differential expression of gene following drug perturbation
Measurement: gene expression by RNA-seq

Increased expression (100):
- PSD3 (pleckstrin and Sec7 domain containing 3)
- TP63 (tumor protein p63)
- ZDHHC14 (zDHHC palmitoyltransferase 14)
- TSC22D1 (TSC22 domain family member 1)
- NFAT5 (nuclear factor of activated T cells 5)
- DDX60L (DExD/H-box 60 like)
- FMNL2 (formin like 2)
- SP100 (SP100 nuclear body protein)
- BCAR3 (BCAR3 adaptor protein, NSP family member)
- WWTR1 (WW domain containing transcription regulator 1)
- RUNX1 (RUNX family transcription factor 1)
- PDE10A (phosphodiesterase 10A)
- SDCCAG8 (SHH signaling and ciliogenesis regulator SDCCAG8)
- CAPRIN2 (caprin family member 2)
- ZBTB38 (zinc finger and BTB domain containing 38)
- NPAS2 (neuronal PAS domain protein 2)
- IMMP2L (inner mitochondrial membrane peptidase subunit 2)
- NEK10 (NIMA related kinase 10)
- HOMER1 (homer scaffold protein 1)
- TFPI (tissue factor pathway inhibitor)
- IFIT2 (interferon induced protein with tetratricopeptide repeats 2)
- SMURF2 (SMAD specific E3 ubiquitin protein ligase 2)
- CFAP299 (cilia and flagella associated protein 299)
- CFLAR (CASP8 and FADD like apoptosis regulator)
- DNAH14 (dynein axonemal heavy chain 14)
- PMP22 (peripheral myelin protein 22)
- ZSWIM6 (zinc finger SWIM-type containing 6)
- DST (dystonin)
- ANGPTL4 (angiopoietin like 4)
- BICD1 (BICD cargo adaptor 1)
- STAT1 (signal transducer and activator of transcription 1)
- TGM2 (transglutaminase 2)
- MACF1 (microtubule actin crosslinking factor 1)
- PLEKHA4 (pleckstrin homology domain containing A4)
- RASSF8 (Ras association domain family member 8)
- EIF4G3 (eukaryotic translation initiation factor 4 gamma 3)
- MTHFD2L (methylenetetrahydrofolate dehydrogenase (NADP+ dependent) 2 like)
- DNER (delta/notch like EGF repeat containing)
- RAPH1 (Ras association (RalGDS/AF-6) and pleckstrin homology domains 1)
- HERC4 (HECT and RLD domain containing E3 ubiquitin protein ligase 4)
- INTS6 (integrator complex subunit 6)
- COL5A2 (collagen type V alpha 2 chain)
- EHBP1 (EH domain binding protein 1)
- SEMA3C (semaphorin 3C)
- MB21D2 (Mab-21 domain containing 2)
- IQCJ-SCHIP1 (IQCJ-SCHIP1 readthrough)
- RAD51B (RAD51 paralog B)
- ITGB3BP (integrin subunit beta 3 binding protein)
- CMIP (c-Maf inducing protein)
- RIGI (RNA sensor RIG-I)
- PDGFC (platelet derived growth factor C)
- LMNTD1 (lamin tail domain containing 1)
- PARP14 (poly(ADP-ribose) polymerase family member 14)
- RPS27 (ribosomal protein S27)
- CCDC190 (coiled-coil domain containing 190)
- ZBTB20 (zinc finger and BTB domain containing 20)
- SLCO1B3-SLCO1B7 (SLCO1B3-SLCO1B7 readthrough)
- ABTB2 (ankyrin repeat and BTB domain containing 2)
- DPYD (dihydropyrimidine dehydrogenase)
- CACNG8 (calcium voltage-gated channel auxiliary subunit gamma 8)
- SPATS2L (spermatogenesis associated serine rich 2 like)
- HERC6 (HECT and RLD domain containing E3 ubiquitin protein ligase family member 6)
- SGK1 (serum/glucocorticoid regulated kinase 1)
- MCTP1 (multiple C2 and transmembrane domain containing 1)
- OAS3 (2'-5'-oligoadenylate synthetase 3)
- VEGFC (vascular endothelial growth factor C)
- HIVEP2 (HIVEP zinc finger 2)
- VMP1 (vacuole membrane protein 1)
- NTSR1 (neurotensin receptor 1)
- PLSCR1 (phospholipid scramblase 1)
- ERC1 (ELKS/RAB6-interacting/CAST family member 1)
- SGMS2 (sphingomyelin synthase 2)
- RPL27 (ribosomal protein L27)
- NCEH1 (neutral cholesterol ester hydrolase 1)
- XAF1 (XIAP associated factor 1)
- SLC39A10 (solute carrier family 39 member 10)
- AEBP2 (AE binding protein 2)
- TANC2 (tetratricopeptide repeat, ankyrin repeat and coiled-coil containing 2)
- CADM2 (cell adhesion molecule 2)
- WDR27 (WD repeat domain 27)
- VKORC1L1 (vitamin K epoxide reductase complex subunit 1L1)
- HIVEP1 (HIVEP zinc finger 1)
- BIRC3 (baculoviral IAP repeat containing 3)
- RPS6 (ribosomal protein S6)
- BBS9 (Bardet-Biedl syndrome 9)
- GOLGB1 (golgin B1)
- TRIM56 (tripartite motif containing 56)
- INPP4B (inositol polyphosphate-4-phosphatase type II B)
- CUBN (cubilin)
- LOC102724023 (glutamine amidotransferase class 1 domain containing 3B)
- HBEGF (heparin binding EGF like growth factor)
- PPP1R10 (protein phosphatase 1 regulatory subunit 10)
- PRAG1 (PEAK1 related, kinase-activating pseudokinase 1)
- RCOR1 (REST corepressor 1)
- TBCK (TBC1 domain containing kinase)
- APOLD1 (apolipoprotein L domain containing 1)
- ADARB1 (adenosine deaminase RNA specific B1)
- VPS13C (vacuolar protein sorting 13 homolog C)
- TRAPPC9 (trafficking protein particle complex subunit 9)
- OGDH (oxoglutarate dehydrogenase)

Decreased expression (100):
GAPDH, VIM, TMSB10, PTMA, POTEF, MT2A, UBC, ERO1A, LDHA, LOC112694756, HLA-B, HSP90AB1, HSPA5, PGK1, FTL, TMSB4X, HMGA1, ACTG1, NUCKS1, TM4SF1, EEF2, SLC38A2, RPL35A, RBM25, FLNB,
RPS24, EGR1, TPT1, RAI1, ANKRD12, RTN4, TPI1, PHLDA1, SEPTIN7, SMG1, ERRFI1, RAB7A, RPS27A, PRRC2C, SERPINE1, HSP90B1, CENPF, YBX1, B2M, ENO2, GBE1, SBF2, TUBB, S100A6, ENO1,
KHDRBS1, PABPC1, HLA-A, HNRNPA2B1, TXNRD1, DEK, KDM3A, WASF2, PKM, BIRC6, CANX, VDAC1, HSPA9, EIF4A1, ADAM17, GNAS, SPAG9, POLR2A, TAPBP, PCBP2, CALR, OGA, ADAM10, NDRG1, ZNF292,
TOP2A, PTPRF, RPS3, PODXL, TMEM123, KIAA1958, SDC4, ZNF148, JUN, MAP3K2, ECE1, SET, GSK3B, GOLGA4, RPL11, EIF1, PRKDC, YEATS2, RPL12, WSB1, DOCK11, PRDX1, ECPAS, P4HB, BRWD1
